Set: BRD-K53414658_-666_MCF7_24.0_h_10.0_um
Species: Homo sapiens
Database: Harmonizome dataset LINCS L1000 CMAP Signatures of Differentially Expressed Genes for Small Molecules
Set type: small molecule perturbation
Association: gene-small molecule associations by differential expression of gene following small molecule perturbation
Measurement: gene expression by L1000 assay

Increased expression (35):
- 1060P11.3
- ABCC3 (ATP binding cassette subfamily C member 3)
- ADH1B (alcohol dehydrogenase 1B (class I), beta polypeptide)
- APOD (apolipoprotein D)
- ASNS (asparagine synthetase (glutamine-hydrolyzing))
- ASPH (aspartate beta-hydroxylase)
- BTG2 (BTG anti-proliferation factor 2)
- CCL18 (C-C motif chemokine ligand 18)
- CCND2 (cyclin D2)
- CD24 (CD24 molecule)
- CEACAM6 (CEA cell adhesion molecule 6)
- CHRDL1 (chordin like 1)
- CRYBG1 (crystallin beta-gamma domain containing 1)
- CTSH (cathepsin H)
- CYP1B1 (cytochrome P450 family 1 subfamily B member 1)
- CYP4B1 (cytochrome P450 family 4 subfamily B member 1)
- DDIT4 (DNA damage inducible transcript 4)
- DUSP4 (dual specificity phosphatase 4)
- EFEMP1 (EGF-like fibulin extracellular matrix protein 1)
- GADD45A (growth arrest and DNA damage inducible alpha)
- H2BC21 (H2B clustered histone 21)
- H2BC5 (H2B clustered histone 5)
- HMGCS2 (3-hydroxy-3-methylglutaryl-CoA synthase 2)
- ITGA3 (integrin subunit alpha 3)
- KCNN4 (potassium calcium-activated channel subfamily N member 4)
- LGALS3BP (galectin 3 binding protein)
- NUPR1 (nuclear protein 1, transcriptional regulator)
- RAP1GAP (RAP1 GTPase activating protein)
- SCPEP1 (serine carboxypeptidase 1)
- SESN1 (sestrin 1)
- SLC67A1 (solute carrier family 67 member 1)
- ST6GALNAC2 (ST6 N-acetylgalactosaminide alpha-2,6-sialyltransferase 2)
- TGM2 (transglutaminase 2)
- TRIM22 (tripartite motif containing 22)
- TSPAN8 (tetraspanin 8)

Decreased expression (32):
- PCLAF (PCNA clamp associated factor)
- ADGRG6 (adhesion G protein-coupled receptor G6)
- LYZ (lysozyme)
- EIF1AX (eukaryotic translation initiation factor 1A X-linked)
- DTL (denticleless E3 ubiquitin protein ligase adapter)
- KPNA2 (karyopherin subunit alpha 2)
- PBK (PDZ binding kinase)
- TXNDC9 (thioredoxin domain containing 9)
- MCM6 (minichromosome maintenance complex component 6)
- POLE2 (DNA polymerase epsilon 2, accessory subunit)
- TFRC (transferrin receptor)
- ZWINT (ZW10 interacting kinetochore protein)
- DLGAP5 (DLG associated protein 5)
- GINS2 (GINS complex subunit 2)
- UBE2C (ubiquitin conjugating enzyme E2 C)
- HOXC6 (homeobox C6)
- H4C3 (H4 clustered histone 3)
- LAPTM4B (lysosomal protein transmembrane 4 beta)
- PTTG1 (PTTG1 regulator of sister chromatid separation, securin)
- CDC25A (cell division cycle 25A)
- TYMS (thymidylate synthetase)
- CENPU (centromere protein U)
- PLS3 (plastin 3)
- CKS2 (CDC28 protein kinase regulatory subunit 2)
- PI3 (peptidase inhibitor 3)
- ATAD2 (ATPase family AAA domain containing 2)
- FEN1 (flap structure-specific endonuclease 1)
- CDK1 (cyclin dependent kinase 1)
- RRM2 (ribonucleotide reductase regulatory subunit M2)
- CCNF (cyclin F)
- CCNE2 (cyclin E2)
- H2AX (H2A.X variant histone)
